Organism: Homo sapiens
Source: Harmonizome dataset Tahoe Therapeutics Tahoe 100M Perturbation Atlas
Set type: drug perturbation
Association: gene-drug perturbation associations by differential expression of gene following drug perturbation
Measurement: gene expression by RNA-seq

Increased expression (100):
- FTH1 (ferritin heavy chain 1)
- SEMA3B (semaphorin 3B)
- ELF3 (E74 like ETS transcription factor 3)
- KMT2E (lysine methyltransferase 2E (inactive))
- CCNL1 (cyclin L1)
- USP3 (ubiquitin specific peptidase 3)
- SNX9 (sorting nexin 9)
- POTEF (POTE ankyrin domain family member F)
- B4GALT5 (beta-1,4-galactosyltransferase 5)
- CLDN4 (claudin 4)
- PPDPF (pancreatic progenitor cell differentiation and proliferation factor)
- NCKAP1 (NCK associated protein 1)
- FAR1 (fatty acyl-CoA reductase 1)
- MATR3 (matrin 3)
- CYTH3 (cytohesin 3)
- MKI67 (marker of proliferation Ki-67)
- CKAP5 (cytoskeleton associated protein 5)
- HNRNPDL (heterogeneous nuclear ribonucleoprotein D like)
- ZNF292 (zinc finger protein 292)
- PLAUR (plasminogen activator, urokinase receptor)
- ADAM17 (ADAM metallopeptidase domain 17)
- SCNN1A (sodium channel epithelial 1 subunit alpha)
- SLC20A1 (solute carrier family 20 member 1)
- MEF2A (myocyte enhancer factor 2A)
- RAD23B (RAD23 nucleotide excision repair protein B)
- SREK1 (splicing regulatory glutamic acid and lysine rich protein 1)
- FXR1 (FMR1 autosomal homolog 1)
- PTBP2 (polypyrimidine tract binding protein 2)
- EEF2 (eukaryotic translation elongation factor 2)
- ACSL3 (acyl-CoA synthetase long chain family member 3)
- RNF145 (ring finger protein 145)
- ARRDC3 (arrestin domain containing 3)
- BCLAF1 (BCL2 associated transcription factor 1)
- HIF1A (hypoxia inducible factor 1 subunit alpha)
- FTL (ferritin light chain)
- PPP1R15A (protein phosphatase 1 regulatory subunit 15A)
- ZFP36 (ZFP36 zinc finger CCCH-type)
- TXNRD1 (thioredoxin reductase 1)
- SLK (STE20 like kinase)
- C1orf52 (chromosome 1 open reading frame 52)
- ZFAND6 (zinc finger AN1-type containing 6)
- RTN4 (reticulon 4)
- PHC3 (polyhomeotic homolog 3)
- FMR1 (fragile X messenger ribonucleoprotein 1)
- PELI1 (pellino E3 ubiquitin protein ligase 1)
- H1-0 (H1.0 linker histone)
- UBA6 (ubiquitin like modifier activating enzyme 6)
- L1CAM (L1 cell adhesion molecule)
- LRRC58 (leucine rich repeat containing 58)
- BIRC2 (baculoviral IAP repeat containing 2)
- LUC7L3 (LUC7 like 3 pre-mRNA splicing factor)
- UGCG (UDP-glucose ceramide glucosyltransferase)
- CLDN3 (claudin 3)
- CDK2AP2 (cyclin dependent kinase 2 associated protein 2)
- RYK (receptor like tyrosine kinase)
- ACTR3 (actin related protein 3)
- MAL2 (mal, T cell differentiation protein 2)
- MYO6 (myosin VI)
- HACD2 (3-hydroxyacyl-CoA dehydratase 2)
- PAFAH1B2 (platelet activating factor acetylhydrolase 1b catalytic subunit 2)
- INSIG1 (insulin induced gene 1)
- CWF19L2 (CWF19 like cell cycle control factor 2)
- KDM6A (lysine demethylase 6A)
- BTBD10 (BTB domain containing 10)
- EPS8 (EGFR pathway substrate 8, signaling adaptor)
- ARGLU1 (arginine and glutamate rich 1)
- HNRNPH3 (heterogeneous nuclear ribonucleoprotein H3)
- LRRFIP2 (LRR binding FLII interacting protein 2)
- CLIP4 (CAP-Gly domain containing linker protein family member 4)
- MIER1 (MIER1 transcriptional regulator)
- TPX2 (TPX2 microtubule nucleation factor)
- UBE3A (ubiquitin protein ligase E3A)
- LENG8 (leukocyte receptor cluster member 8)
- NDUFV2 (NADH:ubiquinone oxidoreductase core subunit V2)
- TFG (trafficking from ER to golgi regulator)
- MSMO1 (methylsterol monooxygenase 1)
- ADAM9 (ADAM metallopeptidase domain 9)
- ANKRD28 (ankyrin repeat domain 28)
- MB21D2 (Mab-21 domain containing 2)
- NUP58 (nucleoporin 58)
- FNBP1L (formin binding protein 1 like)
- RRAS2 (RAS related 2)
- SRRM2 (serine/arginine repetitive matrix 2)
- ARID2 (AT-rich interaction domain 2)
- IMMP1L (inner mitochondrial membrane peptidase subunit 1)
- ITPR3 (inositol 1,4,5-trisphosphate receptor type 3)
- RPRD2 (regulation of nuclear pre-mRNA domain containing 2)
- TMEM41B (transmembrane protein 41B)
- GORASP2 (golgi reassembly stacking protein 2)
- SRPK2 (SRSF protein kinase 2)
- CNOT3 (CCR4-NOT transcription complex subunit 3)
- CENPE (centromere protein E)
- MED14 (mediator complex subunit 14)
- AGFG1 (ArfGAP with FG repeats 1)
- TJP2 (tight junction protein 2)
- TMEM39A (transmembrane protein 39A)
- ESYT2 (extended synaptotagmin 2)
- IL18 (interleukin 18)
- PLEKHF2 (pleckstrin homology and FYVE domain containing 2)
- CXCL3 (C-X-C motif chemokine ligand 3)

Decreased expression (100):
PTPRN2, MAML2, IFRD1, AGAP1, SDK1, NFAT5, ABTB2, CEMIP, EHBP1, SMURF2, ANXA2, HSP90B1, ZBTB20, GMDS, ANKHD1, HSPA5, AHNAK, IMMP2L, CANX, ROCK2, DLG1, ZSWIM6, RALY, VCL, PARP14,
NEBL, FNDC3B, GNAS, PTMA, INTS6, EXOC4, MGAT5, STAT1, NKD1, SLC12A2, PCSK5, EZR, SERPINE2, HSP90AA1, MYO1E, CUX1, RABGEF1, ZBTB38, HDLBP, PTPRK, CADPS, TMSB10, PATJ, NFIA, KRT8,
SNTB1, CDK13, APLP2, CTNNA1, ZMYND8, CDC42BPA, ARIH1, RAB7A, HM13, TPT1, CEMIP2, PABPC1, EPB41L1, MSI2, RIGI, BZW2, CTNNA2, SAMD4A, CSNK1A1, TAS2R14, SLC38A1, CBFA2T2, TRIO, HSP90AB1, RPS6,
SERINC5, RPS24, CTBP2, TPM4, STAU1, LPP, TNFRSF21, SQSTM1, ASAP1, USP34, HSPD1, ETV6, GOLGB1, SHB, ARFGEF2, TOP1, RUNX1, MED13, FAT1, SMAD2, ARID1B, ARHGAP5, KLF5, NR6A1, GBE1

Gene list: Omeprazole (sodium)_SW1417
Omeprazole (sodium) perturbation in SW1417 cell line (Tahoe Therapeutics)
